Organism: Homo sapiens
Source: Harmonizome dataset NIBR DRUG-seq U2OS MoA Box Gene Expression Profiles
Set type: drug perturbation
Association: gene-drug perturbation associations by differential expression of gene following drug perturbation
Measurement: gene expression by RNA-seq

Increased expression (872):
TMSB10, RPLP1, HRNR, YBX1, CD63, OCIAD2, TMA7, TIMP1, RPL12, SERF2, SH3BGRL3, PPP1R14B, NBEAL1, COTL1, RPSA, GNAS, OAZ1, RANBP1, OST4, RPLP2, TMBIM6, MT2A, FKBP1A, CLPTM1L, TAGLN,
PFN1, FTL, RPS21, NME1-NME2, MZT2B, S100A10, ATP6V0B, MTCH1, TAGLN2, SELENOW, TXNL4A, COX6A1, ARPC1B, CTSB, IRAK1, GPX4, RPS2, BRK1, RPS20, RPLP0, MYL12B, GSTP1, GUK1, TGM2, S100A6,
COX4I1, S100A11, AP2M1, GPX1, POTEF, MZT2A, ANXA2, CHCHD2, COXFA4, CD81, SLC25A39, COX6B1, ELOB, UBA52, PHLDA2, NENF, RPL35, MYL9, P4HB, ATP5PF, FTH1, PSMD2, BOLA3, TUBA1B, TMED9,
MDK, ATP5F1E, C19orf33, CLIC1, NDUFB2, UQCR10, CIAO2B, ARPC4-TTLL3, NPC2, CYB5R3, LY6E, SELENOM, NME4, ITGB5, PPIB, SELENOH, TADA3, HLA-B, RPL38, TMEM147, CD151, EIF4G2, UQCRQ, UBL5, CSRP1,
CSDE1, EMC10, TSPO, GAPDH, MDH2, ATP5F1B, DBI, CMTM3, TPI1, NDUFB8, RPS11, PGK1, SSR2, HCFC1R1, PYCR1, ATP5MC1, PRDX5, TFDP1, ECHS1, PEA15, XAGE1A, PEBP1, EIF1, NEDD8, ATOX1,
TLE5, DGUOK, SMDT1, BLOC1S1, KDELR2, S100A2, HSBP1, NDUFAF8, CAVIN1, CDK4, SFTPA2, EBNA1BP2, MYL12A, CST3, PDIA6, DNPEP, UQCRH, LIMK2, TPM2, ARPC2, TMED3, SPARC, SSR4, HLA-C, THY1,
SERPINE1, IER3, TAF10, APRT, CD99, CALM1, DUS1L, BIRC5, SDC4, EIF3K, COX7A2L, TYMS, AKR1B1, CD59, PSMB4, RPL41, PSMB3, POLR2L, CERS2, FXYD5, B2M, VIM, LAMTOR1, TMEM219, PABPC4,
RPL32, NUTF2, CCNI, CSTB, ACTN1, RPS24, PABPC1, DRAP1, APH1A, FAU, COX8A, EI24, C12orf75, POLR2F, ANXA5, TK1, RPS9, PCBP2, RNF7, NT5DC2, POLR2I, MAZ, DYNLRB1, DDOST, RPS19BP1,
BCAP31, B4GALT2, KCNMA1, CALM3, CTSC, ATRAID, WDR45, XRCC6, COMT, TRAF7, CAPNS1, ATP5MG, AHCY, TEX261, RAD23A, PIGT, CSNK2B, PFDN5, NME1, PLAUR, SNRPD2, CLU, ARF5, KISS1, MFAP5,
ERP29, LMAN2, ARF3, MMP10, CNPY2, EMC3, LAMTOR5, TMED4, GET3, C1orf122, LSM4, ITGA3, ELOC, IFITM3, ACTG1, CIB1, FN1, ABHD14B, COX6C, RPL7, ATF4, ANAPC16, GNAI2, ANXA1, SAE1,
MYDGF, CDC42, PRMT1, RPL9, FLOT1, FSTL3, TBCB, TXN2, MMP9, SLC25A21, ATP5MF, PAGE2B, ARPC1A, RPS12, CIAO2A, TRMT112, BANF1, RHOA, PCBD1, RPL37, FLII, PPDPF, QSOX1, DMKN, ERGIC3,
TOMM5, CDK2AP1, MAGEB2, VTI1B, SFXN3, TXNDC17, HLA-A, JTB, PRDX1, PHB2, IL32, ATP6V0C, PSME3, VSTM1, SZRD1, FAAP20, MYL6B, TMEM134, UQCR11, ITM2C, UROD, S100A9, PSME2, FBXW5, SCARA3,
TMEM98, CD320, PRDX2, CENPX, PLOD1, EIF3C, C8orf33, IDS, ATRX, RBM3, HIKESHI, PLP2, GNPDA1, C5orf46, TXNDC5, NUPR1, CTTN, VGF, SEC61G, GNB2, SLC2A4RG, ITPA, CSAG3, ATP5ME, SPCS3,
BEST1, YBX3, VAT1, GHITM, TUSC2, RPL31, BSG, LTAP1, PRELID1, TMEM54, CALR, SRMS, AGPAT1, PFDN2, TMEM106C, SNF8, EIF4A1, USB1, ITGAE, MRPL33, CKLF, RAN, MICOS10, ADIPOR1, RNASEK,
GPAA1, CAPZB, RPN2, RAB31, FKBP1C, SRGN, COX7C, TAF6, ENSA, FSCN1, GLIPR1, SLC38A1, NPPB, MPRIP, PSMA7, BCL7C, VEGFB, TMED10, SLC39A1, RTN4, CAPN2, BUD23, COL4A2, GDI1, RNASE1,
COPS9, MBOAT7, VPS72, SLC6A8, MLEC, LINC02762, SCG5, KIFC3, LDHB, PPT1, HIGD2A, MGST3, FKBP3, TPGS2, FDPS, SIGMAR1, CD9, MCFD2, ACADVL, CAV1, CKB, NBDY, SLC75A1, PPP2R1A, UQCRHL,
MYL7, POLR2C, PPIA, COX17, WSB2, CXCL3, MAPKAP1, GRINA, LARP6, CKS1B, SHC1, KRT6A, CIZ1, UBE2E3, TOMM34, NDN, UBB, MPV17, PRDX4, GTF3C6, APMAP, NDUFAF3, RFLNB, CCZ1B, SPOCD1,
POMGNT1, SUMO2, SLC3A2, HMGA1, DPM3, RPS15, MGAT4B, AKT1, LARP1, SBSN, PSME1, CALB2, SNX17, NDUFS5, HINT1, PLOD3, RPL30, PTMS, KDELR1, STK25, JPT2, YWHAB, CAP1, CYCS, MAGED2,
SVIP, FKBP2, SELENON, MFAP2, RPS10, NDUFA12, DCTD, POLR2G, LSM5, RNF103-CHMP3, KRT81, SRP14, ITGB1BP1, NELFCD, GLO1, HDAC1, FSTL1, SUN3, RPL22, SAP18, RPA3, PAGE2, TMEM158, RPL36A-HNRNPH2, VOPP1,
PRNP, SERPINE2, GGH, IGFBP6, RPL36, CANX, CYTL1, OSTC, CIB2, PNPO, ILF2, NDUFB9, BTN3A3, COLGALT1, FGFR4, FLNA, SUGCT, C1QL1, ENO1, DHCR7, COX7A2, SELENOF, MPC2, AXL, NDUFA3,
PDIA4, TRAPPC1, SUPT5H, TNNT1, MARVELD1, DCXR, IER2, RPS5, CAMTA1, STMP1, WWC3, COPS7A, ESM1, SSBP1, TMX2, PIH1D1, RPL27, NDUFA6, HYOU1, LAMTOR2, C11orf96, NDUFA1, FOXM1, SNX5, ARHGDIB,
REEP5, ETFA, TAFA5, PAPOLA, A2M, TMEM9, VDAC1, DNPH1, ULBP2, DSTN, YKT6, PCLO, BUD31, JMJD8, FGF1, ELOVL1, PRDX3, TOMM7, NANS, ATP6V1G1, GALNT2, TMSB4X, UFD1, COPE, PLAAT1,
NDUFB6, TAX1BP3, FIBCD1, CAMK2N2, SLC25A37, SEPTIN2, CNN3, ADAM19, RPS25, MSN, CLEC11A, SLC25A22, ATP6AP1, RALY, ACTG2, ORMDL1, EIF5AL1, WTIP, TAPBP, CHPF, PARK7, PSMC4, DDAH2, SELENOK, MRPL24,
TMEM145, AP3S1, GM2A, STX16, PLCD3, SKP1, FURIN, KIF3B, ACTR1B, MFGE8, METRN, GNB1, AKT2, IFITM2, SPCS1, POLE4, STMN3, GTF3A, ACO2, MDH1, PEPD, MSANTD3, EFHD2, ARLN, PDCD5,
SLC39A8, SOD1, PDIA3, KDSR, ADAM9, KRT17, LAMC2, TMCO1, S100A13, ANTXR1, COPZ2, HPCAL1, PGRMC1, POLR2J, MRPL52, SDHB, RCAN2, WDR45B, KLK6, NDUFC2, RAB5C, PPIC, CALU, PTTG1IP, TIMCC,
TMBIM1, KCNH8, PI3, EWSR1, SPANXA1, NTAN1, AP1M2, PRKCA, SNRPN, MOSPD3, NDUFB11, CHMP5, PXDN, CLN6, GANAB, ANAPC11, RNASEH2A, ATP5F1C, KLHDC8A, CETN2, UFC1, RPS6KB2, TMEM230, DGCR6L, OAF,
FRMD6, PEX19, GPNMB, ERLIN1, PDZD11, SUMF2, NQO1, EMP1, TMED2, COMMD6, HEXA, ZDHHC2, NDUFA2, UBE2D4, YIPF2, MIS18A, PTPRK, WDR1, MAFK, SSR3, FOSB, LRP10, C12orf57, FBXO17, IGFBP4,
PTPRF, LSM3, GLTP, FLOT2, BAG6, TMEM109, FBLN1, PLS1, EGFL7, ARPP19, SERPINA1, RAB1B, COL6A1, TGOLN2, AGBL5, MORF4L1, MYCBP, PSMD8, EPB41L2, AMTN, MRPL51, SLC41A3, GRN, MYH9, BCAM,
CD44, LOC112694756, RPIA, ULK3, HMG20B, ATP1A4, NAPSA, TMEM14B, SLC25A5, ARPC5, TMEM179B, PARVA, SDC1, CCND1, ZDHHC8, ERGIC1, TFRC, UBE2F, ENG, MICA, TINAGL1, PDAP1, LOXL1, GNGT2, KIF1C,
SLC7A5, MCUR1, ERO1A, MAGEA4, TMEM59, UBXN6, SRPX, TMEM14C, MMP3, PTPRN, DCTN3, CPNE2, NDUFA8, GAA, SLC35B2, NPRL3, LRRC75A, AUP1, STMN1, ST6GALNAC6, SPATA20, NPDC1, NCS1, APLP2, OSBP2,
HSF1, TFE3, POLD2, MT1H, BID, CUTA, SNRPF, UROS, RPS28, RCN1, GOLGA3, AIDA, NFE2L1, GMPPA, CTSA, METTL9, ZNF853, BABAM1, DHFR, NDUFAB1, FBXL6, PSMC3, ARHGAP1, PCSK1N, NDUFA7,
ATP6V1F, EEF1B2, DDX41, OGFOD3, SSR1, CNIH1, GUSB, CTDNEP1, IFI6, MXRA7, CENPV, ARHGEF1, DEF8, TMEM123, DKK3, C18orf32, TIMP2, MATN3, RARS2, RPS6KA4, CMTM6, CD276, GCSH, NAP1L4, C6orf15,
ID3, APEH, HAP1, MAST2, EMP3, POLE3, LAMP2, CNIH4, SEC61B, SRF, DGKZ, NDUFC2-KCTD14, MTHFD2L, COL6A3, RFTN1, ASPH, EIF4EBP1, TMTC1, FAH, WDTC1, CRTAP, LAMP1, SERINC3, PLPP2, HAGH,
ATP5PD, EVA1A, ADGRG6, UGGT1, C1QBP, PIGF, ARL2, BAG1, GPN1, BAX, SEC61A1, SAMD4B, FKBP10, TSTD1, IFRD2, CCDC124, FBXL15, TECR, COX20, GSTO1, ATP6V0E1, CXCL8, NDUFA10, CDC37, COPS6,
C1GALT1, ATAD3A, MCRIP1, PRKAR1A, TWSG1, LSM7, PNKD, CD68, HSP90B1, PARP1, RAI14, APOBEC3B, CD164, BACE2, LEPROT, HAPLN1, PCLAF, IFI27L2, ITM2B, SMYD2, PXMP2, RSL24D1

Decreased expression (1646):
JPT1, MAP7D1, POP7, MRPL14, DHRS2, KRT10, BCAR1, TUBB4B, DNAJA1, UBC, MRPL58, CENPF, FHL2, PMEPA1, SAFB, ATG101, TNFRSF1A, SNRNP70, JMJD6, CCDC12, RPL23, RTCB, HNRNPF, JUND, CYBC1,
OSER1, SNRPA, CDCA4, PDXK, KEAP1, SPPL2A, SAC3D1, NOP53, PSMD3, PRCC, AURKA, PLEKHG3, USP22, ILKAP, SMIM12, TRIM27, PROSER2, DNAJB1, SCYL1, CKS2, TACC3, FADD, PAF1, RPL7A, TRIP6,
RRP1B, RPL18, GEMIN7, UBE2C, BYSL, MRPL9, CITED2, NUP62, CLTA, UQCC3, MAGEF1, MED6, NXT1, PGRMC2, MYEOV, TUBB, CDCA3, C19orf81, NTMT1, PRPF4, RPS4X, CCNB1, SAP30BP, GNB1L, PUF60,
CDC6, LUC7L, PDLIM4, LUC7L3, MRFAP1, FEN1, IP6K2, FBL, HSPA1A, RPS16, CDCA8, UBXN1, UBE2J2, SLBP, ANP32B, RBM5, CCNB2, SMARCB1, GTF3C5, IRF2BP2, DNAJC9, RBM8A, PCBP1, MRPL36, TUFT1,
HDGFL2, DNAJC5, PRMT2IP, CYTH3, NTHL1, BMP4, RNF4, CCNE1, TUBA1C, SDHAF1, SCO2, DTYMK, TAF7, RBM10, GRWD1, SRSF3, IST1, CANT1, DDX56, ZNF579, IP6K1, PPP1R13L, KIF22, CALM2, CDK1,
COLEC12, PITPNB, LUZP1, CIAO1, DDIT4, MRPL12, CEBPB, AFG3L2, DNAJA2, KIFC1, C14orf119, BMS1, C1orf198, MRPS9, ARHGEF39, SPSB2, RPL19, RSL1D1, MCM3, MUL1, AAR2, CASP3, RPS3, RPP25L, XPC,
JMJD4, PIGBOS1, CHERP, DDX54, WDR82, TOMM70, MALSU1, FOSL2, CHTOP, MRPS26, POLA2, EDN2, MRPL20, RNMT, CHMP6, BIN3, ZNF581, TEX10, CDT1, REXO2, CCNA2, AKIRIN1, ECSIT, PSMG2, SFSWAP,
PLK1, SUV39H1, THAP7, PRAME, MFAP1, SF3A1, GET4, XBP1, NNMT, ARID1A, TANK, ZMYND19, SLC38A2, SYF2, PSMG4, TFIP11, KNOP1, PLK2, GINS2, DPF2, PPM1G, GPN2, MYC, STARD7, RNF114,
HSD17B4, GGA3, CDC42EP4, SRSF4, ERBIN, GSDMD, CENPM, PARP2, SNRPG, PNMA6A, GNG5, RPL34, RIPK1, GJD3, ARHGEF19, SRSF7, POLDIP3, NXF1, DUSP11, SNW1, NFKBIA, NSUN5, SMAD3, RP9, RNF34,
MRPS34, HJURP, FANCE, EIF4E2, RRM2, APEX2, WAC, CDCA2, RPS7, KRT18, MRPS5, GTF3C4, RTF1, ABCF3, HNRNPDL, CD2BP2, TOR1AIP2, CDC34, MCRS1, RPS14, MELK, RBM12, CDC20, LRRC47, NOP16,
MRPL16, IRS1, ZNF787, MRPL57, SLC19A1, CKAP5, LSM14B, DNTTIP1, CARHSP1, TOP2A, WRAP73, TRA2B, MED27, PHAX, PCIF1, DCUN1D5, AURKB, CCDC102A, MRPL55, WDR74, KHDRBS1, CHAC1, DCTPP1, DDX17, CSDC2,
MRPL44, SAP130, MCL1, SNAPC2, ASPHD2, TRIB3, YTHDF1, SERP1, CYREN, MEPCE, OGFR, CDCA5, GSK3B, SHB, MIMS1, ZFP64, C6orf136, DAGLB, TSEN54, NDUFS2, UCK2, KCTD14, RRP36, RNF26, POLR1D,
LDHA, EMILIN2, TMEM223, YLPM1, CHD4, CCNF, LAMTOR4, SRP68, CSTF1, BAG2, HMGB2, HSPA8, OSBP, METRNL, HMGXB4, RAB8A, SYTL3, KAT8, PSMD14, PIAS4, PEX14, MCM6, TIMM23, SFPQ, PDCD10,
CDC42EP3, ARHGEF7, HIF1AN, RPUSD2, POM121, CCDC167, GNL3, RHOF, CSNK1D, APOLD1, EIF4A3, ZNF90, TMEM37, ISCA2, NOB1, TPST1, PIAS1, GADD45B, PLCXD1, MRM3, DYNC1LI1, GRSF1, RNF216, DTX2, FJX1,
AXIN1, USP7, TMEM115, ASB6, RND3, ZC3H11A, MRPS18B, ZW10, ZNF574, FAM50A, BORCS5, DENR, NFKBIE, EIF2S2, FAM20C, SREBF1, MRPS2, KDM1A, NUP98, MRPL41, BAIAP2, TNS1, RHOG, SNUPN, KAT5,
EFNA4, NPR2, ID1, MRPS18A, SS18L2, CSRNP1, ISG20L2, SDF2L1, IGBP1, FASTKD4, VDAC2, C4orf46, TSPAN5, MAP1S, PHLDA3, STIP1, RRP12, TGIF1, NDUFS7, N4BP1, RABIF, METTL4, ZNF593, TARDBP, DOK1,
ADNP2, MAPK1IP1L, EEPD1, RELA, CSK, PMPCA, GPRC5A, PRPSAP1, ATP5F1A, AMMECR1L, FOXJ2, UBTF, POLR1E, TEAD4, CHMP1A, TAF11, PAFAH1B1, AKAP8, PPAN-P2RY11, KIF11, UBE2Z, RAB32, RNASE7, EIF1AD, EAPP,
DSN1, ORC6, E4F1, AMIGO2, SART3, CREBBP, PPME1, CDC25C, PSRC1, TSPYL5, NIT1, SNX2, VAPA, SNAP47, RING1, EIF4B, CBX4, WNT6, ORAI1, TIMM44, FTSJ3, HDAC7, MIEF2, ASAP1, SIN3A,
SIAH2, KIF23, NUDT2, ZNF346, OXLD1, EXT1, CNOT9, ERCC3, ZNFX1, GLI2, DDX24, INTS5, CTU1, OXA1L, XRN2, ACTR5, CHAF1A, TLE3, ELP3, CSNK2A2, FDFT1, TNRC18, PKNOX1, PJA1, PRPF6,
RRP7A, PABPC1L, LRRC14, ZC3H15, SETD1A, MPST, TRIM47, SMAD6, ARL8A, MKS1, HSPBP1, TMEM177, PUS1, WDR26, LAMA5, DNMBP, NSFL1C, ASXL1, RAP2B, SON, MRPS17, PAQR4, RAB21, PRAG1, TMPO,
MED4, CSE1L, SNRPB, UACA, UBOX5, POLR2B, NDEL1, TSC22D1, ALKBH7, TACO1, TRAIP, FARSA, STAM, MRPL54, SMAD5, MRPS11, GID8, TGFBRAP1, OVCA2, WHR1, CTR9, RBM22, POLR3D, SYNPO, DAXX,
BNIP1, PRKRIP1, KCTD10, WDR46, SLC25A15, TSEN34, NLE1, PPP1R8, XPO1, UBE2O, SERTAD1, AP1G1, RSRC2, MOGS, KRTAP2-3, MT1E, TIMM22, BLCAP, MAD2L1BP, RNF187, RETREG3, CCN2, TELO2, HAUS8, AIMP2,
UBE2I, RASSF7, HYLS1, VAPB, EGLN2, BOK, PEX11B, UQCC2, PRKDC, CCS, MRPL49, GNPTAB, PAFAH1B2, POLRMT, PTCD1, ARF6, TARBP2, EXOSC2, PPP2R2A, SETD2, KCNN4, TMEM186, GPKOW, NUDT4, TMEM60,
DCP1B, SRSF1, PKN1, SEMA4C, CALCOCO2, LTV1, COA7, LONP1, PHF23, APPBP2, HBP1, FDXR, RUNX2, PRR5L, LRRC42, PPM1D, SKI, ARFGAP1, SF3B2, SETDB1, MRPL34, LENG1, SURF6, CENPO, CD70,
CHURC1-FNTB, NUP85, TOE1, RBM23, TCF15, YDJC, ZNRF1, AK8, ANKHD1-EIF4EBP3, CHKA, ZMIZ1, CTCF, MVK, SMG9, SH3BP5, TBC1D14, MRPL40, TSSC4, KLHDC2, TRRAP, CLDN4, RPRD2, DERPC, SNX8, MRPL10,
PMM1, NOLC1, KTI12, SND1, PUM2, PNMA1, THAP11, PHF13, SMIM29, WDR18, CCDC137, SAMM50, KLHL25, BHLHE40, MRPL15, TEDC1, EXOSC4, IMPDH2, RPUSD3, KIF2C, ZNF71, TRIAP1, URGCP-MRPS24, FOXS1, MOB2,
MRFAP1L1, AHNAK2, HERPUD1, DUSP12, TEFM, DTD1, GTPBP2, MSRB1, NCAPD2, PELO, WDR3, SLC52A2, FBXO5, MRPL30, VPS18, QRICH1, HERPUD2, APBB1, SDHAF2, ZNF691, CCAR2, REXO4, VPS33B, TRIM3, CXXC5,
TIMM10B, TEX264, EIF2B4, BRD2, SMURF1, GTPBP4, TMEM138, CCDC32, PRRC2A, SERPINB6, MCM4, THUMPD3, ALDH1B1, ZBTB22, PLEKHF1, UBIAD1, UTP23, SCAND1, BRD8, TP53RK, SUPT7L, SPATA2, UMPS, PINX1, MPLKIP,
SACK1D, RBM4, ARMC7, TRAPPC4, ABCF1, MCMBP, UBAP2L, TRIM26, GORASP2, CHMP7, C8orf58, METAP2, EED, ZNF281, PHGDH, RBM28, ZNF622, DAPK3, TXNL4B, DHRS4L2, CDKN3, IQSEC1, PI4K2A, RNF115, MAP2K3,
PRKD2, MBLAC1, TIMM9, FZR1, LIN9, SDR42E1, TCEAL2, MRM2, GEMIN4, BCL11A, COA3, GINS1, IVNS1ABP, NASP, ADRM1, YJU2, TCF7L1, DHX8, CCDC85C, MAPK14, FOXK2, ASPSCR1, SPSB1, NRAS, EID2,
EIF6, RAB14, XPO6, SIPA1, BBC3, LMCD1, MARK3, POC1A, PLEKHO2, CCNJL, FNBP4, FOXD1, UBN1, EIF3B, DDB2, MON1B, IFFO2, KIF7, ZFPM1, RNF24, KIF5B, CCDC34, GOLT1A, ANP32A, MRPL46,
FOXO6, MAPK7, SYNRG, BCL10, COPS4, PDCD11, ZNF3, ZNHIT6, PHLDB1, EXOSC10, TRPC4AP, YWHAH, NOL12, ASB8, R3HCC1, RPL39L, SLC12A7, EMC8, PTRH2, PUM1, PPP6R3, CSRNP2, TRIM16, IKBKB, KLHL42,
ZBED8L, RBM48, THOP1, PFDN1, PACSIN3, TRMT2A, PHF20, MID1IP1, LEPROTL1, WDR33, GLOD4, TPR, MAPKAPK2, SIRT7, MARCKSL1, EXOSC7, RAB40C, TRAPPC12, SHQ1, VPS37C, UBE2K, ZBTB5, C11orf68, IL18, DR1,
CCDC71, CNOT11, UBE2T, TNS3, BUD13, SQLE, BUB1B, TCF7L2, ESS2, DNAJC30, NPM3, ABT1, HMX2, KANSL2, ACIN1, AP5B1, TPT1, EGFLAM, PHRF1, CNKSR3, GTPBP3, COMMD5, NINJ1, CDK11A, CSTF2T,
METTL1, SRSF5, ZNRD2, ZNF239, RBM14-RBM4, SMCHD1, NUAK1, POLR2D, IMMP1L, ZNF133, POGZ, MED10, IWS1, TIAM2, VANGL1, MICU1, MN1, SNAPC1, STIL, ZNF706, JADE1, ASB1, SCHIP1, NR2F6, SAFB2,
ZNF609, HSH2D, ATF7IP, KIF2A, NEURL1B, PWP1, GTF2IRD1, RNPS1, TUBB2B, TRIP10, HINFP, CEBPG, PSMB1, RAB2A, ZRANB2, CEP89, STX5, RRP8, TPGS1, KRI1, SOX9, RIOX1, RNF19B, COMMD3, TIMM29,
ALKBH4, SS18, NRF1, RNF8, DUS2, PELP1, MAVS, RGMB, ATXN7L3B, PXMP4, WDFY3, PMPCB, SEPHS2, VEZF1, REPS1, PSMB5, REV1, PLAA, KNSTRN, POGK, HOXC11, PRPF38B, SELENOO, METTL2A, KPNA2,
RPS8, TAC4, DGKD, ADNP, MED12, DHX30, HILPDA, GATAD2B, ZNF668, SPATC1L, BRMS1L, GSE1, MRPS23, HRCT1, SMTN, ARHGEF11, NAA30, TRMT10C, COG2, RPAIN, KCTD2, SOX4, METAP1, BAZ1B, DDIT3,
WNT11, PLEKHG2, MPHOSPH10, PPHLN1, TBK1, CDKAL1, RAB3GAP1, EXOSC3, KIAA0232, ZNF410, DGCR8, HMOX1, WNT5B, R3HCC1L, SFR1, RNF25, AHNAK, A1BG, TRADD, IPPK, ANAPC7, PHF5A, ARMC1, ZFPL1, ACOT2,
NME6, ZFHX4, EIF3D, GINS3, RAD21, SPATA33, KBTBD4, TOM1, MED19, CCNL2, ZNF7, BOLA1, FAM120B, HNRNPU, GPBP1, GMEB2, ARL4C, TTLL4, ZC3H3, CENPW, SIK3, FRMD8, PXDC1, MAP2K2, MEX3A,
RFC4, ZNF526, UPP1, TTC23, ZNF827, PRMT6, ABHD10, CHMP1B, SLC61A1, CHST10, TLE1, DDX42, RAB9A, MTERF1, NOP2, RGS12, IRF3, NR1D1, CCDC22, L3MBTL2, ENDOG, RBM38, SKA1, FBXO42, PRKCZ,
RPL11, TIPE1, UNC13D, NOL9, ATG3, TINF2, FKBPL, NFIL3, OBSL1, BRD1, MTG2, AVPI1, NRBF2, YWHAG, BET1, AEN, ZBTB17, DLGAP5, CAND1, EID2B, ZMYND8, JARID2, INTS9, VPS26B, INTS11,
USP1, RHPN2, MPP3, STK17A, FAM110A, ESCO2, MTUS1, POLR2H, EPHB3, SPATS2, COMMD2, CHCHD3, ARHGAP10, FAM222B, THAP8, KDM5A, FEM1B, DCLRE1B, MRPL17, ARMC8, BRF2, KHDRBS3, SLC25A19, ARHGEF10L, MDFI,
EIF4E, KLC4, ZNF207, ABCB9, AMOTL1, NCOA5, TMEM200C, RRAGC, MRPS16, CAPRIN1, FANCF, LMNB1, WDR20, NGDN, DMAC1, PHC2, NDC80, THAP4, NPPC, TMEM263, GPRC5C, CRKL, CDYL, LBX2, TTF1,
MRTFA, USP9X, CCDC97, RIMS3, RAD54L2, LMTK2, TEF, EFNA1, SMN2, PACSIN2, FAM47E-STBD1, MED8, PPID, PYDC1, TPRA1, PSMD6, UBLCP1, FIP1L1, CBX2, AUNIP, TBC1D10B, WDR5, SERBP1, SUGP1, SH3RF3,
RAPGEF2, CTDP1, RAB10, RTN4R, ARHGEF40, AKAP9, RAB7B, DNAJB12, CARD16, ALKBH3, HMGXB3, FXR1, SLC20A1, GTF2B, RACK1, NKAPD1, SYS1, EXO5, DYRK2, CCDC6, LDB2, PLCD1, GDI2, LSM6, NUDT18,
ZNF791, NPIPB5, FLYWCH2, SUPT20H, C19orf73, VMA12, CUL1, INO80B, HSF2, ROCK2, MTFR2, PPP4R2, ADGRD1, KATNB1, SYTL1, RARA, ST20-MTHFS, WBP1L, NEU3, TAF3, CYTH1, PIP4P1, EPC2, TCHP, KLHL9,
RAD51, PIM3, STAU1, STX18, RDH13, KIAA1671, TNFRSF10B, TENT5B, CENPL, WAPL, DFFA, AP4M1, RUNX1, CDC27, OSGIN1, ZSCAN2, MAGED4B, KIF20A, CDK5RAP1, IFNGR1, TUBGCP5, PPP2R5E, ACSL3, CBFA2T2, MED26,
C6orf47, GPANK1, MCM10, DMAP1, USP30, SERTAD3, ZNF740, ACOD1, MGME1, PRKAB1, GEMIN6, PIKFYVE, NUP153, ASF1B, MIA3, SRP54, RBM15B, AFF4, POLR3E, AUTS2, ZBTB45, TWIST2, NIPSNAP1, ATAD5, KLHDC8B,
RXRB, ARFGAP2, KDM4B, FBXW7, ZNF48, SF3A2, BRF1, CENPA, PPP4R3A, CDAN1, TMUB2, DHODH, QRSL1, RAB34, TTI1, SMARCAD1, CSNK1G3, TWNK, USP47, NAB2, SLC29A3, SMNDC1, WASHC1, UQCRFS1, MUS81,
LMBR1L, MKI67, SESN2, POLR3C, HNRNPH2, RBIS, SF3A3, CDC42EP2, PES1, NOA1, C1orf50, SCO1, OTUD3, PLCE1, FZD2, PATL1, MAB21L4, SOX17, PRRC2C, ABL2, HMOX2, TAOK1, PIF1, POLR3A, HPS4,
S100PBP, ZSCAN32, AURKAIP1, MPV17L2, NAPRT, MOV10, NUMA1, ARFGAP3, RAMACL, RPUSD4, NPRL2, MTMR3, CKAP2L, LRRN1, ZDHHC6, MTF2, MRPL32, E2F6, PPCDC, POMT1, TERF2IP, CDC25A, MADD, LZTS2, PIP5K1C,
ARFIP1, COIL, SLC25A28, PRIM1, PPFIA1, ZNF821, EMG1, LMNA, PPP2CA, EXOG, SNX21, ORC5, PANK4, CCDC174, CARD10, DOHH, RBFA, GOPC, DKC1, RGS10, ZNF83, ERLEC1, RSBN1L, PET117, USP39,
DNAJC11, ERCC6L2, NOL11, THRB, COA4, CYB561D2, PRICKLE2, SALL2, RMI2, EEF1A2, RBM15, CUL4A, RBM7, THG1L, ADSL, C15orf61, AGFG1, SPEG, MRPS6, RABGGTB, CPSF4, SNRNP48, ARFRP1, ANKRD16, ZNF22,
PGAM5, RGMA, ANKRD54, AGO3, EXOSC6, RAB23, ARRDC3, ELOVL5, EIF3F, ACVR1, GATAD1, GRPEL2, FBXO21, BRIX1, SAYSD1, MIER2, WDHD1, PKMYT1, RPP14, SUPT16H, TASOR2, ABHD17B, FAM117A, SOCS5, PEX16,
SENP6, NACC2, SDHA, RANBP3, LZTS1, PHF12, MED13, SLC8B1, VAC14, SMARCD2, CLTC, EIF2AK2, BTF3L4, SUOX, USP35, MASTL, SNIP1, ARRB1, C5orf24, GABPB1, MTHFR, RANBP2, CTDSPL, CNOT8, DIDO1,
C21orf58, HOOK2, SQSTM1, RPAP1, BUB3, FOXF2, C2orf42, ECPAS, TFG, FANCG, RBBP5, MAEA, AKIRIN2, NELFA, ADORA1, LARP4, NKTR, LARP4B, SUGP2, PAOX, POLR3H, LSM8, LRSAM1, SMURF2, LLPH,
RBMX, NIF3L1, KAT6A, WRAP53, NECAP1, SOX18, VEGFA, PHLPP1, ZDHHC14, GOLPH3L, ZNF260, ZNF672, NFRKB, UAP1, DAB2, ACTR1A, ACYP2, HOXA11, PIGC, CREB1, SCX, DLGAP4, TBC1D2, HS6ST1, NSMCE3,
CENPB, KIF3A, IQCC, CLK3, CTTNBP2NL, ZFYVE1, ACOT1, ZNHIT2, WDR70, NCAPH, ICE1, PPP1R10, ZNF250, STK24, INTS14, DAB2IP, NT5C, ING1, SAP30, GMPS, C6orf89, CPT2, TBPL1, PML, BIRC6,
MMS19, ZSWIM1, KIF18B, EMC6, TIGD5, SLX4, G2E3, SPTLC2, MOB4, MISP, JKAMP, HDDC3, MPHOSPH9, RRP9, TMEM51, SSC4D, APEX1, SCRN2, AJUBA, C8orf76, VPS16, MED11, SIK2, TBP, NOTCH2,
PICK1, TUSC1, HTR1D, MIURF, ZFYVE26, DGKA, PTP4A3, TANC2, TXLNA, HDAC2, CDK13, NAT9, CDKN2C, PRPF19, EHD4, ACTR8, TMEM11, GLS2, SSBP2, AXIN2, ZC3H18, SCAF8, ZNF317, LBHD1, PLIN3,
RIPOR2, PLEKHG4B, FBXL18, TTF2, TXNDC9, ELOF1, SLC9A3, MRPL13, SESN1, EIF3L, UTP14A, MFHAS1, DROSHA, NDUFS4, TNFSF9, TPCN2, ALAS1, C1QTNF12, RGS3, CCNT2, TBC1D22B, GTF3C1, PTCD3, KRIT1, DCLRE1C,
CRTC1, DCTN5, DCAF16, FUS, CDCA7, RNF139, RLIM, NCALD, AK6, PATZ1, RIN1, POLE2, GALK1, WTAP, PTRHD1, THADA, MED14, CWC15, RAB1A, GMPR2, SWSAP1, ATP6V1B2, FASTKD5, TROAP, MYT1,
NUAK2, SMAP1, TRAF6, CBR1, ANKS3, FUNDC1, BORA, C9orf85, TTC31, RNF168, SERTAD2, NDUFA9, TRIR, TRAF5, STRN, TRIM32, ARMCX3, TNFSF13B, INCENP, DDX27, LIN54, NAA40, RAB24, GNAI1, AHSA1,
RPS18, LSM10, COQ9, CHD8, SLC25A32, ZNF174, POMZP3, CDK5R2, YEATS2, DDX23, CCDC126, TSC22D2, CKAP2, CENPE, WDR73, FAM193B, ECI1, EIF1B, CPSF2, TSC22D4, EDC4, SLC39A3, ST6GALNAC5, SPC25, CNTRL,
ZNF75A, LETM1, TNRC6B, HACL2, DGAT2, ZNF689, ZNF263, USP37, KIAA1549, B9D2, SF3B5, RPL5, FBXO31, IGF1R, HPS6, TGFB1I1, RBMXL1, DEAF1, TIMM8A, VIPAS39, CRAMP1

Gene set: CA-68-KG29_10uM
Dose=10uM, 1-[(1S)-1-(chloromethyl)-5-hydroxy-1,2-dihydrobenzo[e]indol-3-yl]hexan-1-one, covalent inhibitor of ALDH1A1 targeting ALDH1A1 (Novartis, 71769973)
Link: https://pubchem.ncbi.nlm.nih.gov/compound/71769973
